Set: CPI-360
Species: Homo sapiens
Database: Harmonizome dataset LINCS L1000 CMAP Chemical Perturbation Consensus Signatures
Set type: small molecule perturbation
Association: gene-small molecule associations by differential expression of gene following small molecule perturbation
Measurement: gene expression by L1000 assay

Increased expression (3):
- CASP10 (caspase 10)
- MAP7 (microtubule associated protein 7)
- MAMLD1 (mastermind like domain containing 1)

Decreased expression (1):
E2F2
